Organism: Rattus norvegicus
Source: Enrichr library Drug Perturbations from GEO 2014
Set type: genes differentially expressed after treatment with a drug or compound
Resource: http://www.ncbi.nlm.nih.gov/geo/

Up-regulated or higher (45):
- AI008646
- Aldoa (aldolase, fructose-bisphosphate A)
- Apod (apolipoprotein D)
- BE109671
- Calm2 (calmodulin 2)
- Calr (calreticulin)
- Caly (calcyon neuron-specific vesicular protein)
- Chn1 (chimerin 1)
- Cox4i1 (cytochrome c oxidase subunit 4i1)
- Cox6c (cytochrome c oxidase subunit 6C)
- Cox8a (cytochrome c oxidase subunit 8A)
- Coxfa4 (cytochrome c oxidase associated subunit FA4)
- Cpe (carboxypeptidase E)
- Ctss (cathepsin S)
- Fau (FAU ubiquitin like and ribosomal protein S30 fusion)
- Gapdh (glyceraldehyde-3-phosphate dehydrogenase)
- Gja1 (gap junction protein, alpha 1)
- Glul (glutamate-ammonia ligase)
- Gnas (GNAS complex locus)
- Gnb1 (G protein subunit beta 1)
- Hsp90ab1 (heat shock protein 90 alpha family class B member 1)
- Hspa5 (heat shock protein family A (Hsp70) member 5)
- Kif5c (kinesin family member 5C)
- Kifap3 (kinesin-associated protein 3)
- Lmo4 (LIM domain only 4)
- Mal (mal, T-cell differentiation protein)
- Mobp (myelin-associated oligodendrocyte basic protein)
- mt-Co2 (cytochrome c oxidase II, mitochondrial)
- mt-Cytb (cytochrome b, mitochondrial)
- mt-Nd2 (NADH dehydrogenase 2, mitochondrial)
- Nsmf (NMDA receptor synaptonuclear signaling and neuronal migration factor)
- Plp1 (proteolipid protein 1)
- Polr3k (RNA polymerase III subunit K)
- Psap (prosaposin)
- Rack1 (receptor for activated C kinase 1)
- Rpl27 (ribosomal protein L27)
- Rpl6 (ribosomal protein L6)
- Rps16 (ribosomal protein S16)
- Selenop (selenoprotein P)
- Slc1a3 (solute carrier family 1 member 3)
- Sparc (secreted protein acidic and cysteine rich)
- Taldo1 (transaldolase 1)
- Tmsb4x (thymosin beta 4, X-linked)
- Tspan2 (tetraspanin 2)
- Tubb2b (tubulin, beta 2B class IIb)

Down-regulated or lower (79):
- Mef2c (myocyte enhancer factor 2C)
- BE097926
- Rpl41 (ribosomal protein L41)
- Pigp (phosphatidylinositol glycan anchor biosynthesis, class P)
- Ntsr2 (neurotensin receptor 2)
- 1371776_AT
- Rpl3 (ribosomal protein L3)
- Tmbim6 (transmembrane BAX inhibitor motif containing 6)
- Ypel5 (yippee-like 5)
- Ndrg4 (NDRG family member 4)
- Rps19 (ribosomal protein S19)
- Ttr (transthyretin)
- Rpl30 (ribosomal protein L30)
- AA891207
- Gprasp1 (G protein-coupled receptor associated sorting protein 1)
- Brsk1 (BR serine/threonine kinase 1)
- Ttyh1 (tweety family member 1)
- Zfp330 (zinc finger protein 330)
- BM384151
- Meg3 (maternally expressed 3)
- Cox7a2l (cytochrome c oxidase subunit 7A2 like)
- Mrfap1 (Morf4 family associated protein 1)
- Rps27 (ribosomal protein S27)
- Gabarapl1 (GABA type A receptor associated protein like 1)
- Rps3a (ribosomal protein S3a)
- Stxbp1 (syntaxin binding protein 1)
- Syngr3 (synaptogyrin 3)
- Vamp2 (vesicle-associated membrane protein 2)
- Bcat1 (branched chain amino acid transaminase 1)
- Ncald (neurocalcin delta)
- Actb (actin, beta)
- AW523578
- Camk2n1 (calcium/calmodulin-dependent protein kinase II inhibitor 1)
- Olfm1 (olfactomedin 1)
- Wars1 (tryptophanyl-tRNA synthetase 1)
- Cxxc5 (CXXC finger protein 5)
- Hmgb1 (high mobility group box 1)
- Dgkz (diacylglycerol kinase zeta)
- Slc30a3 (solute carrier family 30 member 3)
- AI411907
- Rpl38 (ribosomal protein L38)
- Basp1 (brain abundant, membrane attached signal protein 1)
- Fam107a (family with sequence similarity 107, member A)
- Erlec1 (endoplasmic reticulum lectin 1)
- Aldoc (aldolase, fructose-bisphosphate C)
- Arf3 (ARF GTPase 3)
- Rps6 (ribosomal protein S6)
- Rps10 (ribosomal protein S10)
- LOC679885
- Ccn3 (cellular communication network factor 3)
- Gda (guanine deaminase)
- Bex3 (brain expressed X-linked 3)
- Uqcrc1 (ubiquinol-cytochrome c reductase core protein 1)
- Rpl15 (ribosomal protein L15)
- Slc25a3 (solute carrier family 25 member 3)
- Uchl1 (ubiquitin C-terminal hydrolase L1)
- Rasgrf1 (RAS protein-specific guanine nucleotide-releasing factor 1)
- Dnm1 (dynamin 1)
- Sncb (synuclein, beta)
- Slc3a1 (solute carrier family 3 member 1)
- Serpine2 (serpin family E member 2)
- Ncdn (neurochondrin)
- Rps2-ps42 (ribosomal protein S2, pseudogene 42)
- Snrnp70 (small nuclear ribonucleoprotein U1 subunit 70)
- BG662579
- LOC257642
- Pkm (pyruvate kinase M1/2)
- Pcsk1n (proprotein convertase subtilisin/kexin type 1 inhibitor)
- Jpt1 (Jupiter microtubule associated homolog 1)
- Serf2 (small EDRK-rich factor 2)
- Rpl37a-ps12 (ribosomal protein L37A, pseudogene 12)
- Ahcyl1 (adenosylhomocysteinase-like 1)
- Rpl5 (ribosomal protein L5)
- BE116572
- Scg5 (secretogranin V)
- Grina (glutamate ionotropic receptor NMDA type subunit associated protein 1)
- Slc12a5 (solute carrier family 12 member 5)
- Gng10 (G protein subunit gamma 10)
- Hmgb1-ps33 (high-mobility group box 1, pseudogene 33)

Set: isoflurane rattus norvegicus gpl341 fear gds2037 chdir
Study: GDS2037
